Set: BRD-A71459254_-666_MCF7_6.0_h_10.0_um
Species: Homo sapiens
Database: Harmonizome dataset LINCS L1000 CMAP Signatures of Differentially Expressed Genes for Small Molecules
Set type: small molecule perturbation
Association: gene-small molecule associations by differential expression of gene following small molecule perturbation
Measurement: gene expression by L1000 assay

Increased expression (127):
INSIG1 NFKBIA ELF1 FOXO1 CITED2 MAN1A1 EDN1 KDM5B GEM MAFF CCN1 LEPROT RGCC AKR1C2 NPC1 KLK10 IER2 JUNB BHLHE40 NRG1 SERPINB2 MT1G KLK5 PAWR EREG
RBP4 EGR1 TCF7L2 ID4 TXNIP TIPARP S100A8 ZFP36L1 SASH1 1060P11.3 KLF6 COL4A2 CDC42 MT1E PLOD2 PPP1R15A RGS1 DUSP4 EIF5A TPM4 SRRM2 SAT1 TNFAIP3 HES1 CHI3L1
COL6A2 FGF13 NUP58 SOX4 GADD45B ADM SOX9 KLK11 H1-2 CLPTM1 HCAR3 MMP9 H2BC4 SST SOD2 ITGA8 ANXA3 PDE8B DLX2 WEE1 FASN CXCL8 TIMP3 RAPGEF2 SNRPB
CCNL1 ALCAM CLEC5A KDM3A IER3 KDM4B AREG TBC1D8 AKR1C1 ACTN1 H2BC21 ZNF292 ATF3 SLC22A4 ELANE FOSB SINHCAF FN1 LDLR BTG3 BRD4 CTSV H2BC5 FNDC3B JUN
ZFP36L2 XIST UGCG CYBRD1 AKAP8L BSG BTG1 H2BC8 ATP1B1 FOS LAMP1 EZR ID2 AKR1C3 IGF2BP3 GPNMB H1-10 ZFP36 COL6A1 PDLIM5 RYBP CXCL9 TEX10 KCNJ15 SERPING1
KDM6B KLF10

Decreased expression (92):
- MAF (MAF bZIP transcription factor)
- MET (MET proto-oncogene, receptor tyrosine kinase)
- ZNF185 (zinc finger protein 185 with LIM domain)
- TNFSF13 (TNF superfamily member 13)
- MS4A6A (membrane spanning 4-domains A6A)
- RRS1 (regulator of ribosome synthesis 1)
- XBP1 (X-box binding protein 1)
- MGP (matrix Gla protein)
- INTS3 (integrator complex subunit 3)
- ATP2B2 (ATPase plasma membrane Ca2+ transporting 2)
- RFX5 (regulatory factor X5)
- DPYSL2 (dihydropyrimidinase like 2)
- RNASE6 (ribonuclease A family member 6)
- NHERF1 (NHERF family PDZ scaffold protein 1)
- ALAD (aminolevulinate dehydratase)
- TMT1A (thiol methyltransferase 1A)
- CBS (cystathionine beta-synthase)
- BRCA1 (BRCA1 DNA repair associated)
- CDKN2C (cyclin dependent kinase inhibitor 2C)
- CFB (complement factor B)
- CSK (C-terminal Src kinase)
- C6orf62 (chromosome 6 open reading frame 62)
- DNAJB1 (DnaJ heat shock protein family (Hsp40) member B1)
- TRIM22 (tripartite motif containing 22)
- MAN1C1 (mannosidase alpha class 1C member 1)
- THYN1 (thymocyte nuclear protein 1)
- AHNAK (AHNAK nucleoprotein)
- NREP (neuronal regeneration related protein)
- JCHAIN (joining chain of multimeric IgA and IgM)
- LTA4H (leukotriene A4 hydrolase)
- POLR3B (RNA polymerase III subunit B)
- SRSF6 (serine and arginine rich splicing factor 6)
- POP5 (POP5 ribonuclease P/MRP subunit)
- ZDHHC6 (zDHHC palmitoyltransferase 6)
- NMRK1 (nicotinamide riboside kinase 1)
- HSPA6 (heat shock protein family A (Hsp70) member 6)
- AGR2 (anterior gradient 2, protein disulphide isomerase family member)
- CEACAM5 (CEA cell adhesion molecule 5)
- USP34 (ubiquitin specific peptidase 34)
- PRUNE2 (prune homolog 2 with BCH domain)
- ATMIN (ATM interactor)
- CX3CR1 (C-X3-C motif chemokine receptor 1)
- CSTA (cystatin A)
- XPOT (exportin for tRNA)
- FANCF (FA complementation group F)
- PLAT (plasminogen activator, tissue type)
- SRSF7 (serine and arginine rich splicing factor 7)
- PPP1R3C (protein phosphatase 1 regulatory subunit 3C)
- DNAJB2 (DnaJ heat shock protein family (Hsp40) member B2)
- PWP1 (PWP1 homolog, endonuclein)
- MAT2A (methionine adenosyltransferase 2A)
- RAB31 (RAB31, member RAS oncogene family)
- NOL3 (nucleolar protein 3)
- CEACAM6 (CEA cell adhesion molecule 6)
- IDH1 (isocitrate dehydrogenase (NADP(+)) 1)
- POLG2 (DNA polymerase gamma 2, accessory subunit)
- COG2 (component of oligomeric golgi complex 2)
- APPBP2 (amyloid beta precursor protein binding protein 2)
- TBC1D16 (TBC1 domain family member 16)
- TBC1D31 (TBC1 domain family member 31)
- SPINK1 (serine peptidase inhibitor Kazal type 1)
- AKR1B1 (aldo-keto reductase family 1 member B)
- METTL13 (methyltransferase 13, eEF1A N-terminus and K55)
- ELP1 (elongator acetyltransferase complex subunit 1)
- PRKACB (protein kinase cAMP-activated catalytic subunit beta)
- ZNF302 (zinc finger protein 302)
- GPRC5B (G protein-coupled receptor class C group 5 member B)
- FAM107A (family with sequence similarity 107 member A)
- CASP1 (caspase 1)
- ALDH5A1 (aldehyde dehydrogenase 5 family member A1)
- EVL (Enah/Vasp-like)
- SLC37A4 (solute carrier family 37 member 4)
- CEP15 (centrosomal protein 15)
- TMEM176B (transmembrane protein 176B)
- CALM1 (calmodulin 1)
- CRYBG1 (crystallin beta-gamma domain containing 1)
- B3GNT1
- STEAP3 (STEAP3 metalloreductase)
- HIBCH (3-hydroxyisobutyryl-CoA hydrolase)
- PRKCA (protein kinase C alpha)
- GALNT12 (polypeptide N-acetylgalactosaminyltransferase 12)
- CANT1 (calcium activated nucleotidase 1)
- HSPA8 (heat shock protein family A (Hsp70) member 8)
- ANXA6 (annexin A6)
- CTSH (cathepsin H)
- JADE2 (jade family PHD finger 2)
- GPM6B (glycoprotein M6B)
- TRIP6 (thyroid hormone receptor interactor 6)
- ATP1A2 (ATPase Na+/K+ transporting subunit alpha 2)
- NUP37 (nucleoporin 37)
- CCND2 (cyclin D2)
- TSEN2 (tRNA splicing endonuclease subunit 2)
